Organism: Homo sapiens
Source: Harmonizome dataset Tahoe Therapeutics Tahoe 100M Perturbation Atlas
Set type: drug perturbation
Association: gene-drug perturbation associations by differential expression of gene following drug perturbation
Measurement: gene expression by RNA-seq

Increased expression (100):
WAC FNDC3B NPM1 RBM39 NAMPT PTMA TRIO RNF145 SOD2 TAF15 UBR5 TAF1D ACER3 CANX PHLDB2 SGO2 JMJD1C SREK1 BASP1 RAB2A BIRC3 EEF1A1 FNIP1 CTNNB1 PRELID2
MT2A TM4SF1 MARK3 BCLAF1 TMSB10 MAPKAP1 SDC4 KDM6A SCAF11 FUS SETD5 SMC4 GIGYF2 IER3 TRA2A CLINT1 HSPA9 ERBIN HNRNPC CALR CALM2 TRPC4AP EGFR SNX14 AKAP12
NUP58 SEC31A ECT2 ASAP1 TENT2 PJA2 RPL37A MYH9 METTL15 NCEH1 CEP295 YWHAE DSCAM SYNCRIP CXCL8 PAPOLA DEK NUFIP2 RPL35A PDS5A APP SPTAN1 RPL32 KIF5B SUCO
HILPDA SRPK2 CFDP1 TPX2 RAB3GAP1 HNRNPU HJURP SPAG9 BZW1 CENPE COPB1 OLA1 BIRC2 AKAP10 AKAP9 HNRNPH1 PPP4R4 CALU TNRC6B MNAT1 RBM25 MARCHF6 HSPA5 PHF21A GBE1

Decreased expression (100):
- GAPDH (glyceraldehyde-3-phosphate dehydrogenase)
- LOC112694756 (uncharaterized LOC112694756)
- CD44 (CD44 molecule (IN blood group))
- HSP90AA1 (heat shock protein 90 alpha family class A member 1)
- ZSWIM6 (zinc finger SWIM-type containing 6)
- PKM (pyruvate kinase M1/2)
- SRRM2 (serine/arginine repetitive matrix 2)
- NAP1L1 (nucleosome assembly protein 1 like 1)
- POTEF (POTE ankyrin domain family member F)
- ENO1 (enolase 1)
- FLNA (filamin A)
- LDHA (lactate dehydrogenase A)
- PITPNC1 (phosphatidylinositol transfer protein cytoplasmic 1)
- REV3L (REV3 like, DNA directed polymerase zeta catalytic subunit)
- ANKRD28 (ankyrin repeat domain 28)
- ASAP2 (ArfGAP with SH3 domain, ankyrin repeat and PH domain 2)
- ANO6 (anoctamin 6)
- SMYD3 (SET and MYND domain containing 3)
- SQSTM1 (sequestosome 1)
- VDAC1 (voltage dependent anion channel 1)
- CCND1 (cyclin D1)
- LAMA5 (laminin subunit alpha 5)
- CCDC91 (coiled-coil domain containing 91)
- IGF2 (insulin like growth factor 2)
- MDGA2 (MAM domain containing glycosylphosphatidylinositol anchor 2)
- SLC38A2 (solute carrier family 38 member 2)
- SLC2A3 (solute carrier family 2 member 3)
- DENND5B (DENN domain containing 5B)
- KDM6B (lysine demethylase 6B)
- PER1 (period circadian regulator 1)
- BICD1 (BICD cargo adaptor 1)
- BCAS3 (BCAS3 microtubule associated cell migration factor)
- ZFAND5 (zinc finger AN1-type containing 5)
- SVIL (supervillin)
- PPHLN1 (periphilin 1)
- BCAR3 (BCAR3 adaptor protein, NSP family member)
- SEPTIN2 (septin 2)
- RALY (RALY heterogeneous nuclear ribonucleoprotein)
- ABTB2 (ankyrin repeat and BTB domain containing 2)
- TCF25 (TCF25 ribosome quality control complex subunit)
- UACA (uveal autoantigen with coiled-coil domains and ankyrin repeats)
- CNKSR3 (CNKSR family member 3)
- MKLN1 (muskelin 1)
- MYO10 (myosin X)
- TAGLN2 (transgelin 2)
- RTN4 (reticulon 4)
- OGT (O-linked N-acetylglucosamine (GlcNAc) transferase)
- PRRC2B (proline rich coiled-coil 2B)
- TNRC18 (trinucleotide repeat containing 18)
- RNASEH2A (ribonuclease H2 subunit A)
- FBXL7 (F-box and leucine rich repeat protein 7)
- AFF4 (ALF transcription elongation factor 4)
- PPDPF (pancreatic progenitor cell differentiation and proliferation factor)
- SS18 (SS18 subunit of BAF chromatin remodeling complex)
- ABR (ABR activator of RhoGEF and GTPase)
- BAZ1A (bromodomain adjacent to zinc finger domain 1A)
- KIF2A (kinesin family member 2A)
- RFX7 (regulatory factor X7)
- HIVEP1 (HIVEP zinc finger 1)
- IARS1 (isoleucyl-tRNA synthetase 1)
- HMGA2 (high mobility group AT-hook 2)
- NT5C2 (5'-nucleotidase, cytosolic II)
- ITGAV (integrin subunit alpha V)
- CPNE1 (copine 1)
- HMGA1 (high mobility group AT-hook 1)
- LAMP2 (lysosome associated membrane protein 2)
- EIF4G2 (eukaryotic translation initiation factor 4 gamma 2)
- ZNF254 (zinc finger protein 254)
- ZRANB2 (zinc finger RANBP2-type containing 2)
- LARP4 (La ribonucleoprotein 4)
- PRKCA (protein kinase C alpha)
- EEF2 (eukaryotic translation elongation factor 2)
- ZFP36L1 (ZFP36 like 1 zinc finger CCCH-type)
- NCKAP1 (NCK associated protein 1)
- ZNF292 (zinc finger protein 292)
- PCNP (PEST proteolytic signal containing nuclear protein)
- FRS2 (fibroblast growth factor receptor substrate 2)
- PDE4D (phosphodiesterase 4D)
- CASP8AP2 (caspase 8 associated protein 2)
- INTS6 (integrator complex subunit 6)
- FARP2 (FERM, ARH/RhoGEF and pleckstrin domain protein 2)
- SLC4A7 (solute carrier family 4 member 7)
- WWC2 (WW and C2 domain containing 2)
- RNASE1 (ribonuclease A family member 1, pancreatic)
- BRD4 (bromodomain containing 4)
- TP53BP2 (tumor protein p53 binding protein 2)
- PODXL (podocalyxin like)
- LIMA1 (LIM domain and actin binding 1)
- CEP152 (centrosomal protein 152)
- WDPCP (WD repeat containing planar cell polarity effector)
- SPRY4 (sprouty RTK signaling antagonist 4)
- SMG1 (SMG1 nonsense mediated mRNA decay associated PI3K related kinase)
- SKIL (SKI like proto-oncogene)
- ASH1L (ASH1 like histone lysine methyltransferase)
- SERPINE1 (serpin family E member 1)
- PHLDA1 (pleckstrin homology like domain family A member 1)
- ADIPOR2 (adiponectin receptor 2)
- CMTM6 (CKLF like MARVEL transmembrane domain containing 6)
- FRMD6 (FERM domain containing 6)
- EIF4G1 (eukaryotic translation initiation factor 4 gamma 1)

Gene list: olaparib_SW 1271
olaparib perturbation in SW 1271 cell line (Tahoe Therapeutics)
